GSE186460 0 V 2 BARICITINIB HUMAN
Homo sapiens, Enrichr library RummaGEO DrugPerturbations 2025

Study: GSE186460
Set type: genes differentially expressed after treatment with a drug or compound
Resource: https://rummageo.com/

Up-regulated or higher (399):
ZFYVE21, EPPK1, GAK, FCER1G, ANKRD36, MPEG1, TMEM44, CNN2, PTPRK, TMPRSS2, CDK5RAP3, MEIS2, CD82, PDLIM5, TTC31, ARHGEF18, CDK6, PTPRC, SORL1, B4GALNT3, ANKRD24, CHML, THBS1, KLF13, DIXDC1,
VIPAS39, TARBP1, CDC50B, MTBP, ULK1, PDGFB, VPS37C, ZNF185, PIK3IP1, SLC26A2, FZD2, NSMCE2, LFNG, LTBP3, SCIN, ARVCF, PLXDC2, MYL5, MEGF8, SYK, INF2, SSBP3, ABTB1, SDC2, IGF1R,
SMAD3, ANXA3, LRATD2, PTPN18, CD163, IGF2BP3, TRADD, MTG1, TYK2, ACD, EHBP1L1, ADM, LSP1, CRACR2B, TPM4, PKNOX2, OGA, ITGB4, CEP170B, FLNA, ACOD1, MYO3B, HGS, MRE11, HLA-B,
RORC, FAM91A1, TMEM86A, AQP9, ALOX5, TEP1, BCOR, TLR4, SUN2, SLCO1B1, SPI1, AGAP1, ANKRD13A, CCND1, SLC29A3, EXT1, ZNF587B, MECOM, TNS2, TAGLN, TATDN1, ITGB2, ITGB5, CD53, NCF2,
KRT80, EVC, CDC42BPB, TAF2, UTP23, FOXN3, KANK2, HCLS1, CERK, SKI, DOCK6, SPOCD1, GAA, LMCD1, ZBTB40, MCRIP1, WASHC5, CD109, VCAN, EPS8L2, TRIB1, ALDH1B1, PHACTR3, NANOS3, MLH3,
MYLK, PCDH7, STAT2, SERPINE1, ALS2CL, ASPSCR1, GATD1, JPT2, PRPF38B, GPR132, KIFC3, PLCB1, ARHGAP27, DOCK2, ABCA1, EMILIN2, ACTG1, LMNA, PRKAB2, CMTM3, TRIM47, SAMD4A, CELSR1, INPP4B, TMEM254,
TCIRG1, CAPN13, ANPEP, MS4A7, PCDHA11, CYBB, LAPTM5, FRAS1, MYRF, ARHGAP4, DDI2, ADCY7, EPHB2, ARID2, CRACDL, PPBP, CSTB, ENG, AHNAK, TIA1, ITGA3, MKNK2, ARHGEF28, GUCY1A1, SLC43A2,
RAB8B, IL17RD, FERMT1, NBPF14, LRIG3, TNS3, MMP7, SEPSECS, DERL1, GPR157, NOP53, RNF43, EVI2B, RABL2B, PLCB3, ABCC3, AHNAK2, ZBTB45, TPRN, FLVCR2, CD74, TMEM185B, SETD1B, PLEKHN1, TRIM65,
KRT17, TLE1, HLA-DRB1, UCK2, MEX3A, PLXNB2, LAIR1, BCAM, MTA1, MED30, RAD21, RGS18, CGN, PHLDB1, TECPR2, STPG1, ACTN4, CROCC, VIM, BSN, PCNT, ZNF532, SFTPA2, MAL2, YLPM1,
DNM3, RIN3, KIF26B, MAFB, KRT81, EIF3H, BMAL2, SRGN, SIX1, FMNL1, CYRIA, EPB41L3, ABHD2, PATZ1, ANKRD36C, UBE2Q2, UBTF, SYTL4, STON2, HTRA1, SH3BP4, KRT15, SORT1, CTHRC1, ABCG1,
IRAK3, MCEMP1, SRPX2, CCDC9B, CAVIN2, MMP19, DYNC1H1, TBX3, IER5L, SLC11A1, BCAT1, MYO1D, C16orf96, KREMEN1, DIP2A, STK36, OLR1, RASSF3, CREB3L1, MYH9, MAPK11, TRPS1, CLTCL1, MUS81, GLYAT,
CAVIN1, RPL3, TYW2, CC2D2A, ITPR3, SEMA6B, CRIP2, CSF1R, ACTN1, ZEB2, SPTLC2, RAPGEF1, RASGEF1B, TMEM65, UACA, DICER1, DUS1L, CXCR4, SUSD6, AGRN, ZHX1, PMEPA1, NBPF10, ERBB3, LCN2,
ANAPC7, ZSWIM4, CCL2, ADGRG1, CALCOCO1, ARHGEF17, SERTAD4, SIRPA, NDUFB9, IFI30, PAPLN, FGR, FBXO32, PEG10, MLPH, LPIN3, RPS4Y1, MYO1E, HMGA2, C5AR1, LRRC26, TFF3, SOX4, MAPK8IP3, LAMA5,
CD86, KRT7, FBF1, LRCH4, PPP1R18, DAB2, GRAMD4, TAF1, ZNF618, CLEC5A, PTPRU, TNK2, ZFYVE26, TYROBP, FCGR3B, MXRA8, CLSTN1, CD44, STEAP3, FAAP20, MMP9, C3AR1, SPTBN2, CD300E, NRP2,
SLITRK6, ZMIZ2, KCNN4, BMF, NALF2, PPP1R14C, PPP3CA, CBX6, SASH1, C6orf15, ITGA5, TBC1D31, CCR1, PPP1R13L, CCNG2, HCK, TPM1, C8orf76, PACS2, PREX1, TOX4, MTURN, CPT1A, LAMC2, PIK3R5,
EML3, HLA-DRA, SAMD12, ARHGDIA, TUBGCP6, TTC9, PIK3AP1, TACC1, DVL1, SACK1A, TTC7A, PYGL, PNMA1, TNFRSF1B, RASSF2, GRHL3, ITGA2, FHL2, JUP, PLEKHO2, DOCK4, LOC102724428, NBPF19, VASN

Down-regulated or lower (411):
PAQR5, NLGN2, XAGE1A, SERPINB1, PPP1R12B, DUSP12, ADORA1, TSC22D3, UBE2L6, SFTPD, RIPOR2, HMGCS1, CLIC2, PER1, CYRIB, ID1, MMP13, RGS17, TUSC3, SORBS3, KLHDC10, VPS37A, LPCAT1, DHFR, STS,
IVD, TTC14, SLF1, AGPAT3, GSTM1, TREM1, PUF60, PHKG2, IL37, RANBP17, GRINA, TSPAN15, FAM184A, IER3, SLFN13, TNFRSF6B, ABAT, RSL1D1, CLCA2, TGFB2, ESRRG, SCG5, EIF2AK3, PLAAT1, ZNF385B,
AKR1C3, DHCR7, SPRR1B, CEACAM1, TACC2, ZNF12, HERPUD1, TP53INP1, TFCP2L1, SFTPA1, FGG, SFTPA2, RCL1, USP14, CH25H, HMOX2, BIRC3, CDK1, CD46, TTC39C, PTGR1, SYT7, ALPP, STING1, BHMT2,
DNAJB9, NR1D1, REL, NINL, GSTA4, MUSK, PI3, MACROD2, SPINK5, SLC52A2, CHDH, KCTD14, KCNJ1, ZNF358, DHCR24, DPYD, NMNAT2, RORB, SGCB, NDNF, TMEM245, BPNT2, DHRS7B, HTR3A, YES1,
RASSF4, CHD1, CCNI, ITPKA, AURKB, CCNJL, SAR1B, KCNK5, STARD4, OSGIN2, MTHFD2, NAMPT, SPRY4, KRT6A, PMFBP1, TMEM167A, RDH10, BOD1, PNLIPRP3, TNFRSF10C, AKR1C1, SCNN1G, PARP9, CYP7B1, MUC4,
GRPEL2, CLINT1, ADGRL1, RND3, NFKBIZ, LRRTM4, COMMD5, GNAO1, DHRS9, ZNF287, PANK3, TCAF2, LRIG1, MEGF9, TSPYL2, MMP28, STEAP4, CEP112, DSPP, PLAC1, MMP1, BST2, CYP19A1, CHAC1, MFSD2A,
PMAIP1, TWSG1, SMARCA1, HROB, ALDOC, TMC5, CARHSP1, MUCL3, GMNN, ANKRD12, RECQL4, RAI14, NDUFV2, ATF3, DBF4, TFPI, HOOK2, YPEL3, LRG1, ATOH8, ANK3, MED10, PMM2, CDKL2, IMPDH1,
HPGD, SAMD8, SLC1A4, FASN, FCHO2, HSD17B4, PDXDC1, IRX2, HHIPL2, IL6ST, CEMIP, CEBPD, KDM5D, SFTA2, HOMER2, TENT5C, PKP2, GRAMD2B, SOD3, ACP3, MIS12, GSDMC, NAALAD2, AQP4, PTPN2,
AKR1B10, FAM20A, NAPSA, IL1R1, CPEB4, PLBD1, MT1E, VIPR1, CISH, ETF1, CYSTM1, ELOVL5, MALL, CCDC186, RASA4, EGLN3, C18orf63, MAP2K4, SYT1, SGCD, SIMC1, CNOT7, ROS1, CDC25B, TSPAN8,
LY6E, RNMT, SAA2, MAPRE2, HOPX, KCNK2, LHFPL2, AIFM2, CAPN5, PAPSS2, NDFIP1, PLEKHG6, ALPG, PPIE, DAAM2, TRIM55, ITGA1, ADGRE5, BRIX1, IL20RB, NOCT, SDR16C5, ABCG2, MYBPH, PRORP,
SEC24A, RTN4RL2, ARNT2, LMO3, TMSB4Y, DDX3Y, PLEKHS1, STRA6, ADGRF5, H2BC3, PLEKHB1, SEMA4B, ZNF597, AOX1, PCP4L1, BNIP1, RIPK2, SLC12A8, NPNT, PLAAT3, GSR, TRAM1, TSPAN3, TM4SF4, DUOX1,
FBXO5, ERGIC1, VAPA, KCNQ3, NPAS2, PARP14, BATF, LYN, CLDN10, LY6H, GNAL, IFNLR1, TBK1, SLC5A3, OSMR, ARHGEF37, NDRG1, IDI1, PGK1, SAMD9, ITM2C, ZFP36, CTSZ, DNAJC2, NAPG,
PTGES, INSIG1, HSPA9, HMGCR, CYB5D1, AGTR2, HSD11B2, ADAM7, RASA4B, MIMS1, NMU, COL6A2, ARHGAP44, ITPRID1, ELOC, TRAFD1, COL21A1, ARMCX2, KLF4, LGALS3, AREG, ADGRV1, SFTPC, CLDN2, NFKBIA,
ECHDC3, TGFBR2, CYP51A1, PELO, RASSF3, PNPLA8, IFT57, PPP2CB, CALD1, IL36G, BAG3, NPRL3, COPS3, PRKAG2, TCEA3, MAP1B, UTY, EEF1A2, DDX56, WFDC12, SEH1L, MTCL1, TXNRD1, TTC39B, USP9Y,
EGFL7, HCAR2, ALOX15B, LONRF2, CPE, SCNN1B, CDC42EP4, RAB27A, EIF1AY, ZCCHC12, TVP23C-CDRT4, GNA14, TMEM39A, NUDT16, H3C7, SFTPB, JMJD6, HEG1, GLS2, SHISA4, JHY, TAF7, GLRX, RELL2, SLC40A1,
HMMR, CEP55, ASAH1, KCNK9, TNIP1, NSDHL, WFDC2, DDIT3, PCDHGC3, EREG, GNLY, MCTP2, RLF, CMYA5, ARL5B, SESN3, KITLG, SHOC1, ZFY, MAOA, NXN, IGFBP3, FKBP5, EDNRA, H2BC4,
TNFSF12, DPP4, PPIF, MTARC1, CXCL17, STAT3, SPDEF, ELL2, ETNK2, PRSS21, MUC1
